Organism: Homo sapiens
Source: Enrichr library LINCS L1000 Chem Pert
Set type: genes differentially expressed after treatment with a drug or compound
Resource: https://clue.io/

Up-regulated or higher (17):
- ZNF821 (zinc finger protein 821)
- DRD1 (dopamine receptor D1)
- AMZ2 (archaelysin family metallopeptidase 2)
- RMC1 (regulator of MON1-CCZ1)
- PTK2B (protein tyrosine kinase 2 beta)
- NOX4 (NADPH oxidase 4)
- ZNF83 (zinc finger protein 83)
- MVB12B (multivesicular body subunit 12B)
- CYP2W1 (cytochrome P450 family 2 subfamily W member 1)
- ALDOB (aldolase, fructose-bisphosphate B)
- DEPDC1 (DEP domain containing 1)
- DMWD (DM1 locus, WD repeat containing)
- GGA1 (golgi associated, gamma adaptin ear containing, ARF binding protein 1)
- ILK (integrin linked kinase)
- CLXN (calaxin)
- EPOR (erythropoietin receptor)
- ACSBG1 (acyl-CoA synthetase bubblegum family member 1)

Down-regulated or lower (24):
AURKA, ARHGAP33, FBXO9, LDAH, ZSCAN12, NR0B1, KCNJ12, HMOX1, CACYBP, NTRK2, AQP4, TBC1D1, PPP2R5D, RRAGA, AFF1, APOE, ADAMTS8, KEAP1, DPT, EI24, GNAS, NR0B2, DPYSL4, DR1

Gene list: CPC008 A375 6H-kuc103885 kuc103885n-10.0
